# 9-Aminocamptothecin

Organism: Homo sapiens
Source: Harmonizome dataset DeepCoverMOA Drug Mechanisms of Action
Set type: drug perturbation
Association: gene-small molecule associations by differential expression of gene following small molecule perturbation
Measurement: protein expression by mass spectrometry

High expression (97):
- TP53 (tumor protein p53)
- ZNF296 (zinc finger protein 296)
- ATF3 (activating transcription factor 3)
- JUN (Jun proto-oncogene, AP-1 transcription factor subunit)
- CDKN1A (cyclin dependent kinase inhibitor 1A)
- GLUL (glutamate-ammonia ligase)
- F10 (coagulation factor X)
- F5 (coagulation factor V)
- CCND3 (cyclin D3)
- RAET1G (retinoic acid early transcript 1G)
- CDKN1B (cyclin dependent kinase inhibitor 1B)
- CCN1 (cellular communication network factor 1)
- ICAM5 (intercellular adhesion molecule 5)
- LRATD2 (LRAT domain containing 2)
- MAFF (MAF bZIP transcription factor F)
- HSD11B2 (hydroxysteroid 11-beta dehydrogenase 2)
- SP6 (Sp6 transcription factor)
- CCN2 (cellular communication network factor 2)
- ZNF408 (zinc finger protein 408)
- TNFRSF10D (TNF receptor superfamily member 10d)
- SLC30A1 (solute carrier family 30 member 1)
- CBX4 (chromobox 4)
- ZNF503 (zinc finger protein 503)
- JUNB (JunB proto-oncogene, AP-1 transcription factor subunit)
- PITX2 (paired like homeodomain 2)
- SIVA1 (SIVA1 apoptosis inducing factor)
- TOR2A (torsin family 2 member A)
- ADAMTS7 (ADAM metallopeptidase with thrombospondin type 1 motif 7)
- SERPINE1 (serpin family E member 1)
- NR4A1 (nuclear receptor subfamily 4 group A member 1)
- RIPK4 (receptor interacting serine/threonine kinase 4)
- SMPD1 (sphingomyelin phosphodiesterase 1)
- MAGEA6 (MAGE family member A6)
- MKNK2 (MAPK interacting serine/threonine kinase 2)
- TBX3 (T-box transcription factor 3)
- CDCA5 (cell division cycle associated 5)
- RAB26 (RAB26, member RAS oncogene family)
- FSTL3 (follistatin like 3)
- SPSB3 (splA/ryanodine receptor domain and SOCS box containing 3)
- FJX1 (four-jointed box kinase 1)
- SMTN (smoothelin)
- TRIAP1 (TP53 regulated inhibitor of apoptosis 1)
- HBA1 (hemoglobin subunit alpha 1)
- TST (thiosulfate sulfurtransferase)
- MAGEA12 (MAGE family member A12)
- MIB2 (MIB E3 ubiquitin protein ligase 2)
- PPP2R3C (protein phosphatase 2 regulatory subunit B''gamma)
- ADCY9 (adenylate cyclase 9)
- DNAH6 (dynein axonemal heavy chain 6)
- ZFTRAF1 (zinc finger TRAF-type and ring finger containing 1)
- TBCC (tubulin folding cofactor C)
- CD81 (CD81 molecule)
- ENC1 (ectodermal-neural cortex 1)
- TSPYL2 (TSPY like 2)
- E2F1 (E2F transcription factor 1)
- C1QTNF3 (C1q and TNF related 3)
- C11orf68 (chromosome 11 open reading frame 68)
- TPBG (trophoblast glycoprotein)
- ZNF574 (zinc finger protein 574)
- POTEE (POTE ankyrin domain family member E)
- SESN2 (sestrin 2)
- CRIP2 (cysteine rich protein 2)
- SYTL1 (synaptotagmin like 1)
- ISCU (iron-sulfur cluster assembly enzyme)
- TMEM129 (transmembrane protein 129, E3 ubiquitin ligase)
- KDELR1 (KDEL endoplasmic reticulum protein retention receptor 1)
- PRG4 (proteoglycan 4)
- FBXL6 (F-box and leucine rich repeat protein 6)
- TRIM29 (tripartite motif containing 29)
- TOB1 (transducer of ERBB2, 1)
- SFT2D3 (SFT2 domain containing 3)
- ZNF689 (zinc finger protein 689)
- EFNB1 (ephrin B1)
- KDELR2 (KDEL endoplasmic reticulum protein retention receptor 2)
- TK1 (thymidine kinase 1)
- NCOA4 (nuclear receptor coactivator 4)
- MARCKSL1 (MARCKS like 1)
- SIRT7 (sirtuin 7)
- CKM (creatine kinase, M-type)
- IGFBP3 (insulin like growth factor binding protein 3)
- TIMP3 (TIMP metallopeptidase inhibitor 3)
- CCDC158 (coiled-coil domain containing 158)
- GPX1 (glutathione peroxidase 1)
- SERPINB5 (serpin family B member 5)
- NDOR1 (NADPH dependent diflavin oxidoreductase 1)
- SCAND1 (SCAN domain containing 1)
- ELF3 (E74 like ETS transcription factor 3)
- F2 (coagulation factor II, thrombin)
- UBE2S (ubiquitin conjugating enzyme E2 S)
- AAR2 (AAR2 splicing factor)
- CCNE1 (cyclin E1)
- WDR53 (WD repeat domain 53)
- NUCKS1 (nuclear casein kinase and cyclin dependent kinase substrate 1)
- DOHH (deoxyhypusine hydroxylase)
- NAT1 (N-acetyltransferase 1)
- CBR1 (carbonyl reductase 1)
- ARVCF (ARVCF delta catenin family member)

Low expression (98):
- PIWIL2 (piwi like RNA-mediated gene silencing 2)
- ODC1 (ornithine decarboxylase 1)
- AREG (amphiregulin)
- ZNF367 (zinc finger protein 367)
- DERPC (DERPC proline and glycine rich nuclear protein)
- ZBED5 (zinc finger BED-type containing 5)
- CNOT8 (CCR4-NOT transcription complex subunit 8)
- HMGCR (3-hydroxy-3-methylglutaryl-CoA reductase)
- ZNF770 (zinc finger protein 770)
- OBI1 (ORC ubiquitin ligase 1)
- SMAD1 (SMAD family member 1)
- ZFAND5 (zinc finger AN1-type containing 5)
- ZMYND19 (zinc finger MYND-type containing 19)
- C6orf62 (chromosome 6 open reading frame 62)
- SLC38A2 (solute carrier family 38 member 2)
- RNF13 (ring finger protein 13)
- SLX9 (SLX9 ribosome biogenesis factor)
- CCDC170 (coiled-coil domain containing 170)
- SOX12 (SRY-box transcription factor 12)
- TRAIP (TRAF interacting protein)
- SYTL3 (synaptotagmin like 3)
- RNF145 (ring finger protein 145)
- ZRANB1 (zinc finger RANBP2-type containing 1)
- TTLL4 (tubulin tyrosine ligase like 4)
- PSRC1 (proline and serine rich coiled-coil 1)
- SURF6 (surfeit 6)
- KCTD20 (potassium channel tetramerization domain containing 20)
- MLPH (melanophilin)
- RBM23 (RNA binding motif protein 23)
- ZNF165 (zinc finger protein 165)
- DDX56 (DEAD-box helicase 56)
- SMAD3 (SMAD family member 3)
- ZNF696 (zinc finger protein 696)
- SNX10 (sorting nexin 10)
- KMT5A (lysine methyltransferase 5A)
- SOX4 (SRY-box transcription factor 4)
- N4BP2L2 (NEDD4 binding protein 2 like 2)
- MT2A (metallothionein 2A)
- C5orf34 (chromosome 5 open reading frame 34)
- RPF1 (ribosome production factor 1 homolog)
- FYTTD1 (forty-two-three domain containing 1)
- ISG20L2 (interferon stimulated exonuclease gene 20 like 2)
- NDFIP2 (Nedd4 family interacting protein 2)
- TNFRSF1A (TNF receptor superfamily member 1A)
- CDC42EP2 (CDC42 effector protein 2)
- UTP14A (UTP14A small subunit processome component)
- ESCO2 (establishment of sister chromatid cohesion N-acetyltransferase 2)
- MKX (mohawk homeobox)
- DEPDC1 (DEP domain containing 1)
- CBX6 (chromobox 6)
- RASSF3 (Ras association domain family member 3)
- SGO2 (shugoshin 2)
- TRIB3 (tribbles pseudokinase 3)
- CCDC137 (coiled-coil domain containing 137)
- RNF216 (ring finger protein 216)
- CDC25B (cell division cycle 25B)
- SOCS6 (suppressor of cytokine signaling 6)
- TUB (TUB bipartite transcription factor)
- TENT2 (terminal nucleotidyltransferase 2)
- MCM10 (minichromosome maintenance 10 replication initiation factor)
- POMP (proteasome maturation protein)
- ZCCHC9 (zinc finger CCHC-type containing 9)
- ZFAND6 (zinc finger AN1-type containing 6)
- SINHCAF (SIN3-HDAC complex associated factor)
- RESF1 (retroelement silencing factor 1)
- PDE4B (phosphodiesterase 4B)
- SPRYD3 (SPRY domain containing 3)
- RPL7L1 (ribosomal protein L7 like 1)
- TCF12 (transcription factor 12)
- KIF18A (kinesin family member 18A)
- NOP53 (NOP53 ribosome biogenesis factor)
- PDCD11 (programmed cell death 11)
- STK17A (serine/threonine kinase 17a)
- APPBP2 (amyloid beta precursor protein binding protein 2)
- FOXO1 (forkhead box O1)
- GJC1 (gap junction protein gamma 1)
- SMAD9 (SMAD family member 9)
- PJA2 (praja ring finger ubiquitin ligase 2)
- USP1 (ubiquitin specific peptidase 1)
- NKIRAS1 (NFKB inhibitor interacting Ras like 1)
- JOSD1 (Josephin domain containing 1)
- SMAD5 (SMAD family member 5)
- PHLPP1 (PH domain and leucine rich repeat protein phosphatase 1)
- PLK1 (polo like kinase 1)
- NSA2 (NSA2 ribosome biogenesis factor)
- TSTD2 (thiosulfate sulfurtransferase like domain containing 2)
- STIL (STIL centriolar assembly protein)
- SHQ1 (SHQ1, H/ACA ribonucleoprotein assembly factor)
- ZNF189 (zinc finger protein 189)
- ARHGAP11A (Rho GTPase activating protein 11A)
- KLF13 (KLF transcription factor 13)
- POLK (DNA polymerase kappa)
- AEBP2 (AE binding protein 2)
- HSF2 (heat shock transcription factor 2)
- CDC6 (cell division cycle 6)
- PRELID3B (PRELI domain containing 3B)
- OSMR (oncostatin M receptor)
- USP37 (ubiquitin specific peptidase 37)

Link: https://pubchem.ncbi.nlm.nih.gov/compound/72402
